Alfadolone-Acetate
Homo sapiens, Enrichr library LINCS L1000 Chem Pert Consensus Sigs

Set type: genes differentially expressed after treatment with a drug or compound
Resource: https://maayanlab.cloud/sigcom-lincs/#/Download

Up-regulated or higher (246):
AASDHPPT ACAD8 ACO1 ACTG2 ADGRG6 AGR2 AKR1B1 ALDH1A3 ANXA1 AOX1 AQP1 AQP3 ARHGDIB ARL5A ATF5 ATP6V1D BASP1 BCHE BCL11B C1R C7 CANT1 CCDC47 CCL13 CCL18
CCL19 CCL5 CCN1 CCND2 CCND3 CD2 CD247 CD38 CD3G CD52 CDC20 CDC42EP3 CDCP1 CDKN1B CHAC1 CLCA1 CNN1 COA3 COL15A1 COL9A1 COL9A2 CPVL CREM CSRP1 CTSC
CTSO CXCL12 CXCL14 CXCL9 CYP1A2 CYTL1 DCT DEFA5 DEFA6 DES DKK3 DLC1 DLGAP5 DMBT1 DMD DPY19L1 ECM1 EDN3 EIF5B ELK3 EPHA3 ERAP2 ESR1 F2R FABP1
FBN2 FBXO11 FBXO34 FEZ1 FLRT3 FOXF1 FRZB FSD1 FSTL1 FZD2 G0S2 G3BP2 GAD1 GALNT11 GALNT12 GALNT7 GATA3 GBA3 GEM GLS GNAS GNG11 GOLGA8A GPR171 GREM1
HAT1 HBEGF HDAC9 HERC6 HMGCS1 HS2ST1 IARS2 ICOS ID1 ID3 IGF1 IGF2BP3 IKBKE IL27RA IL7R ITGA3 ITK ITM2A KCND3 KCNJ16 KCNS3 KLRB1 KRAS KRT15 KRT8
LAMC1 LBH LCN2 LIPG LRIG1 LRRC40 LSM5 MAF MAGEA3 MAMLD1 MAN1C1 MAOA MAP2K4 MET MFHAS1 MGAT2 MGLL MOB4 MOXD1 MPPED2 MRPS11 MT1H MT1X MXRA5 MXRA7
MYH11 NCAM1 NCKAP1 NCKAP1L NDN NDUFB3 NDUFS1 NETO2 NPTX1 NSL1 ODC1 OLFM4 PBLD PBX1 PCCB PCDH9 PCP4 PDE4A PDE8B PDGFC PDLIM4 PIN1 PLA2G2A PLAT PLAU
PLBD1 PLEKHA5 PLN PLS3 PLTP POMZP3 PPP2R1B PRKCQ PRKD3 PRPF40A PRSS23 PSMA4 PSMD2 PSMD3 PTCH1 PTTG1 PUDP RAC2 RASGRP1 RBPMS RCN1 REG1A RELN RFC2 RRM2
S100A11 S100B SALL1 SAMD4A SCUBE2 SDC3 SEMA3C SERPINB4 SERPINB6 SERPINE2 SFRP1 SGK1 SH2D1A SLC16A2 SLCO1B3 SMARCA1 SMURF2 SNX4 SOAT1 SOCS1 SP3 SPR SRPX STC1 STK39
TATDN2 TCIM TFPI2 TGFB1I1 TGM2 TMEM158 TOR1A TOX TPM1 TRIP13 TSPAN4 TXNDC9 TYRP1 UCP2 VOPP1 WFDC1 WNT5B XCL1 ZCCHC24 ZFP36L1 ZWINT

Down-regulated or lower (245):
ABLIM1, ADAM28, ADAMTS5, ADIRF, AKR1C1, AKR1C2, AKR1C3, ALOX5, ALOX5AP, APEX1, ASNS, ASXL2, ATF4, ATP6V1A, ATP6V1C1, AUTS2, AZIN1, AZU1, B4GALT1, BHLHE41, BIK, BLNK, BTG1, BTK, CA2,
CANX, CASP2, CCNG2, CCNL1, CD14, CD55, CD74, CDH11, CDK7, CEBPG, CEMIP, CFD, CHI3L1, CHN1, CHST15, CLC, CLEC5A, CLIC4, COL10A1, COL5A1, COQ8A, COX7A1, COXFA4L2, CPA3, CPSF1,
CRIP1, CRIP2, CRYAB, CSF3R, CST6, CSTA, CTNNB1, CYB5A, CYC1, DAPK1, DCK, DCLRE1C, DDIT3, DDIT4, DEFB1, DEPP1, DHRS2, DNAJA3, DSP, DTX4, EHF, EIF1B, ELANE, ELAVL1, EMP1,
ENG, ENPP2, ENPP4, EREG, ESRP1, ETS2, FIS1, FOXC1, FTO, GAB2, GABARAPL2, GABRP, GADD45A, GASK1B, GATA6, GLUD2, GSR, HBB, HERPUD1, HIPK3, HLA-DRA, HMOX1, HNMT, HS3ST1, HSPA8,
IFI44L, IFITM3, IMPA2, INSR, IRS2, KAZN, KCNN4, KHDRBS3, KLF6, KLK10, KLK6, KRT14, KRT23, LIMCH1, LITAF, LMCD1, LOX, LRRC1, MAP3K1, MAP7, MIA, MKNK2, MNDA, MS4A3, MSX1,
MUC16, MUC5B, MXI1, MYBPC1, MYO5C, NAV3, NDRG1, NFIL3, NPIPA1, NPTX2, NREP, NUPR1, OPN3, OSER1, P2RX4, PAK1, PAN2, PAPSS2, PCBP1, PCBP2, PDGFRB, PEG3, PER1, PI4KA, PIEZO2,
PLAAT3, PLAC8, PLAGL1, PLEKHF2, PLEKHS1, PLPP2, POLR2K, PPA1, PPP1R15A, PPP4R3A, PRTN3, PTBP3, PTX3, PUF60, R3HDM2, RAB11FIP1, RAB1A, RAB32, RAB40B, RBBP4, RBM39, RBM47, RGCC, RNASE1, RNASE2,
RNASET2, RSRC2, S100A9, S100P, SAP30, SCARB2, SDC2, SELENOP, SERINC5, SERPINA3, SERPINA5, SERPINB5, SERTAD2, SH3YL1, SHTN1, SINHCAF, SLC12A2, SLC14A1, SLC15A2, SLC2A5, SLC38A2, SLC7A11, SLC9D1, SORBS2, SOX9,
SPINK1, SPON1, SPTBN1, SRC, SSBP2, STAR, STC2, STN1, STX12, SYT1, TAOK3, TARBP1, TCF7L2, TENT5A, TFRC, TJP2, TLR1, TLR2, TLR4, TLR7, TMED10, TMEM14A, TMOD3, TMPRSS3, TNFAIP2,
TNFAIP6, TNFRSF21, TNNC1, TPD52, TPM2, TPM4, TPPP3, TRAM1, TRIM16, TSC22D1, TSC22D3, TSPAN7, TWIST1, UBE2B, UBR5, UNC13B, VCAM1, ZBTB18, ZNF706, ZNF91
